# Acetohexamide_SNU-423

Organism: Homo sapiens
Source: Harmonizome dataset Tahoe Therapeutics Tahoe 100M Perturbation Atlas
Set type: drug perturbation
Association: gene-drug perturbation associations by differential expression of gene following drug perturbation
Measurement: gene expression by RNA-seq

Acetohexamide perturbation in SNU-423 cell line (Tahoe Therapeutics)

Increased expression (100):
- AKAP12 (A-kinase anchoring protein 12)
- MKI67 (marker of proliferation Ki-67)
- MYH9 (myosin heavy chain 9)
- FN1 (fibronectin 1)
- TOP2A (DNA topoisomerase II alpha)
- NAV2 (neuron navigator 2)
- CENPF (centromere protein F)
- SMAD3 (SMAD family member 3)
- HSP90AB1 (heat shock protein 90 alpha family class B member 1)
- DIAPH3 (diaphanous related formin 3)
- BICC1 (BicC family RNA binding protein 1)
- PHLDB2 (pleckstrin homology like domain family B member 2)
- ANLN (anillin, actin binding protein)
- SPTBN1 (spectrin beta, non-erythrocytic 1)
- LAMP2 (lysosome associated membrane protein 2)
- DCBLD2 (discoidin, CUB and LCCL domain containing 2)
- HIVEP2 (HIVEP zinc finger 2)
- EEF2 (eukaryotic translation elongation factor 2)
- KIF4A (kinesin family member 4A)
- SMC4 (structural maintenance of chromosomes 4)
- DST (dystonin)
- CKAP5 (cytoskeleton associated protein 5)
- TPX2 (TPX2 microtubule nucleation factor)
- OGA (O-GlcNAcase)
- HUWE1 (HECT, UBA and WWE domain containing E3 ubiquitin protein ligase 1)
- SPAG9 (sperm associated antigen 9)
- ZBTB38 (zinc finger and BTB domain containing 38)
- SERPINE1 (serpin family E member 1)
- TGM2 (transglutaminase 2)
- NPM1 (nucleophosmin 1)
- PABPC1 (poly(A) binding protein cytoplasmic 1)
- PLOD2 (procollagen-lysine,2-oxoglutarate 5-dioxygenase 2)
- ERRFI1 (ERBB receptor feedback inhibitor 1)
- SFTPA2 (surfactant protein A2)
- FNIP1 (folliculin interacting protein 1)
- HDAC9 (histone deacetylase 9)
- NRIP1 (nuclear receptor interacting protein 1)
- PARP14 (poly(ADP-ribose) polymerase family member 14)
- ARL6IP1 (ARL6 interacting reticulophagy regulator 1)
- APP (amyloid beta precursor protein)
- GAS2L3 (growth arrest specific 2 like 3)
- AHNAK (AHNAK nucleoprotein)
- MICAL2 (microtubule associated monooxygenase, calponin and LIM domain containing 2)
- TMEM123 (transmembrane protein 123)
- ASPM (assembly factor for spindle microtubules)
- CLTC (clathrin heavy chain)
- NUCKS1 (nuclear casein kinase and cyclin dependent kinase substrate 1)
- FLNA (filamin A)
- ETS1 (ETS proto-oncogene 1, transcription factor)
- HERC4 (HECT and RLD domain containing E3 ubiquitin protein ligase 4)
- PPFIBP1 (PPFIB scaffold protein 1)
- EZR (ezrin)
- MATR3 (matrin 3)
- TXNRD1 (thioredoxin reductase 1)
- CALM2 (calmodulin 2)
- TUBB (tubulin beta class I)
- FNDC3A (fibronectin type III domain containing 3A)
- SDC4 (syndecan 4)
- TXNIP (thioredoxin interacting protein)
- SOD2 (superoxide dismutase 2)
- EEF1A1 (eukaryotic translation elongation factor 1 alpha 1)
- HNRNPA1 (heterogeneous nuclear ribonucleoprotein A1)
- LAMC1 (laminin subunit gamma 1)
- NEDD4L (NEDD4 like E3 ubiquitin protein ligase)
- TNIP1 (TNFAIP3 interacting protein 1)
- AP3B1 (adaptor related protein complex 3 subunit beta 1)
- EPB41L2 (erythrocyte membrane protein band 4.1 like 2)
- KIF18A (kinesin family member 18A)
- KDM3A (lysine demethylase 3A)
- KLF6 (KLF transcription factor 6)
- DYNC1H1 (dynein cytoplasmic 1 heavy chain 1)
- CUL4B (cullin 4B)
- HP1BP3 (heterochromatin protein 1 binding protein 3)
- CENPE (centromere protein E)
- RNF213 (ring finger protein 213)
- TGFB2 (transforming growth factor beta 2)
- BPTF (bromodomain PHD finger transcription factor)
- CKAP2 (cytoskeleton associated protein 2)
- ARHGAP29 (Rho GTPase activating protein 29)
- PRR11 (proline rich 11)
- NIPBL (NIPBL cohesin loading factor)
- HDAC8 (histone deacetylase 8)
- LMO7 (LIM domain 7)
- EIF2S3 (eukaryotic translation initiation factor 2 subunit gamma)
- SMG1 (SMG1 nonsense mediated mRNA decay associated PI3K related kinase)
- ATP2B1 (ATPase plasma membrane Ca2+ transporting 1)
- MIS18BP1 (MIS18 binding protein 1)
- CREB5 (cAMP responsive element binding protein 5)
- PRKDC (protein kinase, DNA-activated, catalytic subunit)
- VMP1 (vacuole membrane protein 1)
- EIF2AK2 (eukaryotic translation initiation factor 2 alpha kinase 2)
- NONO (non-POU domain containing octamer binding)
- ANKRD28 (ankyrin repeat domain 28)
- KYNU (kynureninase)
- SF3B2 (splicing factor 3b subunit 2)
- RPL3 (ribosomal protein L3)
- ANKRD1 (ankyrin repeat domain 1)
- EIF4B (eukaryotic translation initiation factor 4B)
- RBM39 (RNA binding motif protein 39)
- HSP90AA1 (heat shock protein 90 alpha family class A member 1)

Decreased expression (100):
- IGFBP3 (insulin like growth factor binding protein 3)
- VIM (vimentin)
- PDE10A (phosphodiesterase 10A)
- GAPDH (glyceraldehyde-3-phosphate dehydrogenase)
- HLA-B (major histocompatibility complex, class I, B)
- IQCJ-SCHIP1 (IQCJ-SCHIP1 readthrough)
- FTL (ferritin light chain)
- TMSB10 (thymosin beta 10)
- IER3 (immediate early response 3)
- MARCKS (myristoylated alanine rich protein kinase C substrate)
- KCNMA1 (potassium calcium-activated channel subfamily M alpha 1)
- GRIN2A (glutamate ionotropic receptor NMDA type subunit 2A)
- AGAP1 (ArfGAP with GTPase domain, ankyrin repeat and PH domain 1)
- CD44 (CD44 molecule (IN blood group))
- CDH13 (cadherin 13)
- CADM1 (cell adhesion molecule 1)
- FRMD4A (FERM domain containing 4A)
- COL6A3 (collagen type VI alpha 3 chain)
- PAPPA (pappalysin 1)
- ABCA1 (ATP binding cassette subfamily A member 1)
- CTSD (cathepsin D)
- MAGI2 (membrane associated guanylate kinase, WW and PDZ domain containing 2)
- B2M (beta-2-microglobulin)
- GPC6 (glypican 6)
- TPT1 (tumor protein, translationally-controlled 1)
- IMMP2L (inner mitochondrial membrane peptidase subunit 2)
- IFITM3 (interferon induced transmembrane protein 3)
- VEGFA (vascular endothelial growth factor A)
- ADM (adrenomedullin)
- ARL4C (ARF like GTPase 4C)
- ITGA3 (integrin subunit alpha 3)
- FNDC3B (fibronectin type III domain containing 3B)
- HLA-A (major histocompatibility complex, class I, A)
- SDK1 (sidekick cell adhesion molecule 1)
- P4HB (prolyl 4-hydroxylase subunit beta)
- SFRP1 (secreted frizzled related protein 1)
- SLC38A1 (solute carrier family 38 member 1)
- TIMP2 (TIMP metallopeptidase inhibitor 2)
- ELL2 (elongation factor for RNA polymerase II 2)
- ZMYND8 (zinc finger MYND-type containing 8)
- CLMP (CXADR like cell adhesion molecule)
- NDRG1 (N-myc downstream regulated 1)
- FRMPD4 (FERM and PDZ domain containing 4)
- IFI6 (interferon alpha inducible protein 6)
- BTG1 (BTG anti-proliferation factor 1)
- TPM4 (tropomyosin 4)
- RPL23 (ribosomal protein L23)
- RPLP1 (ribosomal protein lateral stalk subunit P1)
- RAB7A (RAB7A, member RAS oncogene family)
- LRRFIP1 (LRR binding FLII interacting protein 1)
- BNC2 (basonuclin zinc finger protein 2)
- C3 (complement C3)
- HILPDA (hypoxia inducible lipid droplet associated)
- RPL37A (ribosomal protein L37a)
- ENO1 (enolase 1)
- BACE2 (beta-secretase 2)
- NAV1 (neuron navigator 1)
- SAMD3 (sterile alpha motif domain containing 3)
- IFITM1 (interferon induced transmembrane protein 1)
- FBXO11 (F-box protein 11)
- TMEM132D (transmembrane protein 132D)
- STAT3 (signal transducer and activator of transcription 3)
- S100A9 (S100 calcium binding protein A9)
- RPL35A (ribosomal protein L35a)
- TANC2 (tetratricopeptide repeat, ankyrin repeat and coiled-coil containing 2)
- TENT5A (terminal nucleotidyltransferase 5A)
- ENO2 (enolase 2)
- CALR (calreticulin)
- RBPJ (recombination signal binding protein for immunoglobulin kappa J region)
- SEPTIN9 (septin 9)
- SOX5 (SRY-box transcription factor 5)
- RTN4 (reticulon 4)
- TENM2 (teneurin transmembrane protein 2)
- GLIS3 (GLIS family zinc finger 3)
- SLC8A1 (solute carrier family 8 member A1)
- PSD3 (pleckstrin and Sec7 domain containing 3)
- ZHX2 (zinc fingers and homeoboxes 2)
- PRR16 (proline rich 16)
- SPARC (secreted protein acidic and cysteine rich)
- RPL9 (ribosomal protein L9)
- PITPNC1 (phosphatidylinositol transfer protein cytoplasmic 1)
- COL1A2 (collagen type I alpha 2 chain)
- ADAM12 (ADAM metallopeptidase domain 12)
- COL6A2 (collagen type VI alpha 2 chain)
- LDHA (lactate dehydrogenase A)
- S100A6 (S100 calcium binding protein A6)
- NAMPT (nicotinamide phosphoribosyltransferase)
- RPS12 (ribosomal protein S12)
- EXT1 (exostosin glycosyltransferase 1)
- KRT19 (keratin 19)
- ISG15 (ISG15 ubiquitin like modifier)
- ARFGAP3 (ARF GTPase activating protein 3)
- FMNL2 (formin like 2)
- AFF3 (ALF transcription elongation factor 3)
- SPDYA (speedy/RINGO cell cycle regulator family member A)
- EGR1 (early growth response 1)
- VCL (vinculin)
- MMP12 (matrix metallopeptidase 12)
- TTC3 (tetratricopeptide repeat domain 3)
- UBE2E2 (ubiquitin conjugating enzyme E2 E2)
